Organism: Homo sapiens
Source: Enrichr library LINCS L1000 Chem Pert
Set type: genes differentially expressed after treatment with a drug or compound
Resource: https://clue.io/

Up-regulated or higher (142):
ABCC3, ACTA2, ADIRF, AHNAK, AHR, ALDH3B1, AMOTL2, ANXA3, ANXA4, AREG, ATP9A, BAALC, BBLN, BNIP3L, C1R, C1S, C3, CALCOCO1, CAPN1, CBLB, CCNG2, CD59, CES1, CFB, CHI3L1,
CHRDL1, CIRBP, CP, CPM, CRIP1, CYP1B1, DEPP1, DHRS7, DKK3, DNAJB2, DUSP1, DUSP4, EFEMP1, EFNA1, EGFR, EMP1, FABP4, FAM50A, FAXDC2, FEZ1, FLNA, FN1, FOS, FOXD1, FTH1,
FZD7, G0S2, GAA, GDI1, GLUL, GPX3, GPX4, GRN, GSN, H2AC25, HBP1, HLA-DQA1, HMGA2, IDS, IDUA, IER5, IFITM1, IGBP1, IGFBP6, IL1R1, INHBA, IRS1, ITGA3, ITGB4, ITGBL1,
ITPR3, KDM5B, KRT19, LAMB3, LAMC2, LDOC1, LEPROT, LGALS3, LIMS1, LOX, LTBP2, LXN, MAFF, MAN1A1, MET, MGLL, MT1F, MTSS1, MUC1, NRIP1, NT5E, OGT, OPTN, ORAI3, PABPC3,
PBXIP1, PECR, PGGHG, POLD4, PPL, PSD3, PTK2B, PTX3, RAB13, RAPGEF2, RARRES1, RBP4, RELN, RETREG2, RPL31, RRAS, SAT1, SERPINA3, SERPINB1, SERPINE1, SLC67A1, SOX4, SOX9, SPATA20, SQSTM1,
TFPI, TFPI2, TGFB1I1, TGM2, THBS3, TIMP2, TIMP3, TM4SF1, TNFAIP2, TNIP1, TPP1, TSC22D3, TSPAN31, VAT1, VCAN, WDR45, YPEL5

Down-regulated or lower (127):
- ADI1 (acireductone dioxygenase 1)
- ANP32E (acidic nuclear phosphoprotein 32 family member E)
- ASF1B (anti-silencing function 1B histone chaperone)
- ATAD2 (ATPase family AAA domain containing 2)
- AURKA (aurora kinase A)
- AURKB (aurora kinase B)
- BIRC5 (baculoviral IAP repeat containing 5)
- BRCA1 (BRCA1 DNA repair associated)
- BUB1 (BUB1 mitotic checkpoint serine/threonine kinase)
- CCNA2 (cyclin A2)
- CCNB1 (cyclin B1)
- CCNF (cyclin F)
- CDC20 (cell division cycle 20)
- CDC25A (cell division cycle 25A)
- CDC6 (cell division cycle 6)
- CDCA3 (cell division cycle associated 3)
- CDH1 (cadherin 1)
- CDK1 (cyclin dependent kinase 1)
- CDK2 (cyclin dependent kinase 2)
- CDKN3 (cyclin dependent kinase inhibitor 3)
- CENPA (centromere protein A)
- CENPN (centromere protein N)
- CENPU (centromere protein U)
- CEP55 (centrosomal protein 55)
- CKS2 (CDC28 protein kinase regulatory subunit 2)
- CSE1L (chromosome segregation 1 like)
- CYCS (cytochrome c, somatic)
- DBF4 (DBF4-CDC7 kinase regulatory subunit)
- DDIT4 (DNA damage inducible transcript 4)
- DEPDC1 (DEP domain containing 1)
- DTL (denticleless E3 ubiquitin protein ligase adapter)
- EXO1 (exonuclease 1)
- EZH2 (enhancer of zeste 2 polycomb repressive complex 2 subunit)
- FEN1 (flap structure-specific endonuclease 1)
- FOXM1 (forkhead box M1)
- GAL (galanin and GMAP prepropeptide)
- GGCT (gamma-glutamylcyclotransferase)
- GINS1 (GINS complex subunit 1)
- GINS2 (GINS complex subunit 2)
- GTSE1 (G2 and S-phase expressed 1)
- H2AX (H2A.X variant histone)
- H2AZ1 (H2A.Z variant histone 1)
- HACD3 (3-hydroxyacyl-CoA dehydratase 3)
- HAT1 (histone acetyltransferase 1)
- HMGB2 (high mobility group box 2)
- IMPA2 (inositol monophosphatase 2)
- KIF14 (kinesin family member 14)
- KIF18B (kinesin family member 18B)
- KIF20A (kinesin family member 20A)
- KIF4A (kinesin family member 4A)
- KPNA2 (karyopherin subunit alpha 2)
- LBR (lamin B receptor)
- LIG1 (DNA ligase 1)
- LMNB1 (lamin B1)
- LSM5 (LSM5 homolog, U6 small nuclear RNA and mRNA degradation associated)
- MAD2L1 (mitotic arrest deficient 2 like 1)
- MAP2K3 (mitogen-activated protein kinase kinase 3)
- MCAM (melanoma cell adhesion molecule)
- MCM10 (minichromosome maintenance 10 replication initiation factor)
- MCM2 (minichromosome maintenance complex component 2)
- MCM3 (minichromosome maintenance complex component 3)
- MCM4 (minichromosome maintenance complex component 4)
- MCM5 (minichromosome maintenance complex component 5)
- MCM6 (minichromosome maintenance complex component 6)
- MCM7 (minichromosome maintenance complex component 7)
- MELK (maternal embryonic leucine zipper kinase)
- MYBL2 (MYB proto-oncogene like 2)
- NCAPG2 (non-SMC condensin II complex subunit G2)
- NDC1 (NDC1 transmembrane nucleoporin)
- NEMP1 (nuclear envelope integral membrane protein 1)
- NUP107 (nucleoporin 107)
- NUP85 (nucleoporin 85)
- NUSAP1 (nucleolar and spindle associated protein 1)
- OIP5 (Opa interacting protein 5)
- PARP2 (poly(ADP-ribose) polymerase 2)
- PBK (PDZ binding kinase)
- PCDH9 (protocadherin 9)
- PEG3 (paternally expressed 3)
- PHGDH (phosphoglycerate dehydrogenase)
- PLK1 (polo like kinase 1)
- POLE2 (DNA polymerase epsilon 2, accessory subunit)
- POLR3G (RNA polymerase III subunit G)
- POLR3K (RNA polymerase III subunit K)
- PRC1 (protein regulator of cytokinesis 1)
- PRUNE2 (prune homolog 2 with BCH domain)
- PSAT1 (phosphoserine aminotransferase 1)
- PTTG1 (PTTG1 regulator of sister chromatid separation, securin)
- RACGAP1 (Rac GTPase activating protein 1)
- RFC2 (replication factor C subunit 2)
- RFC3 (replication factor C subunit 3)
- RFC4 (replication factor C subunit 4)
- RFC5 (replication factor C subunit 5)
- RPA2 (replication protein A2)
- RRM1 (ribonucleotide reductase catalytic subunit M1)
- RRM2 (ribonucleotide reductase regulatory subunit M2)
- SCG2 (secretogranin II)
- SDF2L1 (stromal cell derived factor 2 like 1)
- SERPINI1 (serpin family I member 1)
- SHCBP1 (SHC binding and spindle associated 1)
- SKP2 (S-phase kinase associated protein 2)
- SNRNP25 (small nuclear ribonucleoprotein U11/U12 subunit 25)
- SNX10 (sorting nexin 10)
- SORD (sorbitol dehydrogenase)
- SRSF3 (serine and arginine rich splicing factor 3)
- SUV39H1 (SUV39H1 histone lysine methyltransferase)
- TACC3 (transforming acidic coiled-coil containing protein 3)
- TIMELESS (timeless circadian regulator)
- TIPIN (TIMELESS interacting protein)
- TK1 (thymidine kinase 1)
- TMEM97 (transmembrane protein 97)
- TMPO (thymopoietin)
- TOP2A (DNA topoisomerase II alpha)
- TPD52 (tumor protein D52)
- TPX2 (TPX2 microtubule nucleation factor)
- TRIP13 (thyroid hormone receptor interactor 13)
- TSPAN8 (tetraspanin 8)
- TWF1 (twinfilin actin binding protein 1)
- TYMS (thymidylate synthetase)
- UBE2S (ubiquitin conjugating enzyme E2 S)
- UNG (uracil DNA glycosylase)
- VDAC3 (voltage dependent anion channel 3)
- VRK1 (VRK serine/threonine kinase 1)
- WARS1 (tryptophanyl-tRNA synthetase 1)
- WT1 (WT1 transcription factor)
- YKT6 (YKT6 vesicular SNARE protein)
- ZWILCH (zwilch kinetochore protein)
- ZWINT (ZW10 interacting kinetochore protein)

Gene set: LJP006 MCF10A 24H-OSI-027-3.33
